Organism: Homo sapiens
Source: Harmonizome dataset LINCS L1000 CMAP CRISPR Knockout Consensus Signatures
Set type: gene perturbation
Association: gene-gene associations by differential expression of gene A following perturbation of gene B
Measurement: gene expression by L1000 assay

Increased expression (249):
CXCL14, CA2, CXCL9, CXCL12, CD40, GPX3, CDCA4, FABP4, SDC1, LYZ, MDFIC, RARRES2, PLK1, CD36, FBP1, VWF, SDC4, JCHAIN, FGFR3, SPINT2, H1-10, CCL19, ADIRF, RGS5, GATM,
NANOG, CPE, MYBL2, BGN, CDC20, AZGP1, G0S2, IFRD2, C7, ZNF423, ADH1B, OLFM4, MMP9, IMPA2, UGT2B28, AURKB, TGFB1, PLN, TMEM176B, SPRED2, BST2, DNAJA3, TFF1, IDH2, GREM1,
PAPSS2, SLAMF7, FXYD6, SAMSN1, PRKCSH, COXFA4L2, ACKR3, IDO1, PTBP1, MTHFD1, TRMT5, BIRC5, FOXM1, EHD2, PDZK1, TMT1A, ALDH2, MCM5, TSPAN4, IL7R, C1R, ALDOA, FASN, PPP1R3C, AKAP12,
NPEPL1, SLC3A1, EEF1A2, BMP2, L1TD1, NQO2, MCOLN1, PTGIS, PDE2A, ENPP2, TCEAL2, PLVAP, PAFAH1B3, DACT1, GALNT6, ADAT1, CALR, FIS1, DGKZ, STXBP2, ATP5F1D, SPAG5, FST, DEPP1, PON3,
RAB38, POU5F1P3, SIVA1, KIF18B, FXYD2, ISYNA1, S100A12, ALPL, JAG2, FBL, ICAM2, ENG, TFPI, PRKDC, GPX4, ANPEP, DCXR, RASIP1, ATP2A3, CAMP, AOX1, LCP1, LEPR, PLEK, EPHB4,
MMP3, CENPB, CLIC2, NUCB1, RAPSN, AP1M2, MTG1, CIRBP, ELN, CLEC10A, CHRDL1, TOR3A, CLC, CPQ, PLPP3, EREG, INTS1, SORBS3, BMP6, LPCAT1, TBC1D9, CDC42BPB, ARMCX2, MGLL, PDGFRL,
INSIG1, KCNJ15, RNASEH2A, SNRPA, C1QA, AKR7A3, LIN28A, GPRASP1, H1-0, SLC4A4, GAL, ARMCX1, LST1, PNPLA6, HBB, ARID1A, CCRL2, FADS1, KIF4A, COL14A1, ZDHHC6, POU5F1B, EIF5A, OLFM1, LIMCH1,
GTSE1, HTRA1, STUB1, CRABP2, DLGAP5, CADPS2, TLN1, THBS2, LMNB2, DNASE1L3, ID1, HNMT, PBX1, CDK14, TROAP, TNS1, HAUS7, LTBP2, PCGF2, SALL2, CCNF, MYL9, TNS3, PLIN1, TM4SF4,
PRRC2A, ZHX2, VCAM1, FLT1, HHEX, GFRA1, ALDOB, MST1, ADAMDEC1, NOTCH3, BCL2, HMGB1, WDR7, CFH, HNRNPL, CSF2RB, COX7A1, CRABP1, AKAP8, COL4A3, FBLN2, CTNND1, SDC2, THBD, POLE,
TGFB3, DTYMK, GRB14, NR5A1, DEFA4, TMEM38B, AP2M1, CHI3L1, PRDX2, SMCO4, ECHDC3, FHL1, SELENOW, RNASE1, FAAP100, NES, AKR7A2, C3, CA9, SRM, BSG, ZBTB18, COMP, CD93

Decreased expression (248):
CHAC1, GNAS, CXCL8, SYT1, IFI27, H2BC12, DKK1, LEF1, MAGEA3, PRAME, GABRP, COG7, CD55, SLC12A2, CEMIP, SAT1, SCGB2A1, GDF15, HMOX1, TGFBI, ATF3, AMACR, RELB, TNFSF10, STXBP6,
S100A10, SSX1, GPRC5A, SYNGR3, H2AC6, PPM1H, EMP1, GPM6B, CTTN, COL4A5, APOD, SLPI, BCAT1, SLC26A2, ARL6IP5, CTH, COCH, KRT5, VTCN1, YBX3, PTN, LGR5, LIMS1, GREB1, FOLR1,
ABAT, RGS4, OSR2, GDE1, RANBP9, VLDLR, RAMP1, EGFL6, MSX1, S100A11, TEX10, TKTL1, ANXA1, ATXN1, GADD45A, EGR1, DNAJC12, IFI44L, SNAPC3, NEDD9, MMP11, F2RL1, MICAL2, SERINC5, IFT57,
PLEKHB1, SH3BGR, CSRP3, SLC2A3, MAGEA12, CST1, H2BC5, POPDC3, TMPRSS2, ECM1, CKS2, IFI6, PPP1R15A, TACSTD2, ATP1B3, SLC35A3, IFRD1, MCL1, HSPA6, PCDH9, CD9, CYP1A1, MEIS1, ATP6V0E1, CD59,
ERMP1, PMAIP1, TARS1, PSME4, GLRX, MYBPC1, DNAJA1, TSPAN1, PAGE4, ISG15, CHIC2, CLDN3, LBH, MAPK1, MLF1, TNFRSF10B, LARP6, IRS2, TRIM32, DDIT3, PTCH1, USP18, ASNS, NPY, YPEL5,
TUT7, OVGP1, FHL2, HERPUD1, CHMP5, RRAGA, GSTA4, TNFAIP3, NAV3, MICB, CTBS, NFATC3, RGS2, PLEKHB2, TMEM158, DCBLD2, SCGB1A1, RTCA, ZNHIT6, E2F2, PAPSS1, TPPP3, IGF2BP3, COMT, GASK1B,
IER5, LIF, MSMB, CYP4B1, UBAP2, NPIPB3, RPP38, TRIM22, TIPARP, NEU1, LAMB1, NAMPT, TM4SF1, UBE2H, SNHG32, LAMC1, SPAG1, CLDND1, ZC3H15, IL13RA2, ASXL2, REEP5, PPP3CA, PRSS23, MINDY3,
ZMAT3, HS2ST1, S100A7, KIF5B, CCNG1, FXYD3, BPHL, KRT81, PELI1, TMEM87A, MUC16, CD99, DRC9, JUNB, SSB, ALDH1A3, CDK7, ABHD4, BAZ1A, MBOAT7, UQCRC2, SERPINB2, CEACAM1, PERP, NFE2,
HOXB7, SP100, WIF1, OAS1, TMEM144, MAGEA1, TPD52L1, PI3, ACTN2, TRIM38, RRAS2, GGH, FAM171A1, KRT23, COG5, TJP2, BAG2, PENK, MAP9, HMBOX1, DUSP14, ANKRD28, OXA1L, ANXA2P2, CPD,
SOX4, IDH1, CLDN7, NEK7, EGR2, IFT25, MMP7, CCNA1, MKNK2, TMEM100, EIF5B, OPN3, CTNNA2, CDKN1A, GAD1, B2M, SERPINH1, SELENOF, NPTN, COL5A2, SNAP25, ACP3, TTN

Set: MASP1
mannan-binding lectin serine peptidase 1 (C4/C2 activating component of Ra-reactive factor). This gene encodes a serine protease that functions as a component of the lectin pathway of complement activation. The complement pathway plays an essential role in the innate and adaptive immune response. The encoded protein is synthesized as a zymogen and is activated when it complexes with the pathogen recognition molecules of lectin pathway, the mannose-binding lectin and the ficolins. This protein is not directly involved in complement activation but may play a role as an amplifier of complement activation by cleaving complement C2 or by activating another complement serine protease, MASP-2. The encoded protein is also able to cleave fibrinogen and factor XIII and may may be involved in coagulation. A splice variant of this gene which lacks the serine protease domain functions as an inhibitor of the complement pathway. Alternate splicing results in multiple transcript variants.[provided by RefSeq, Apr 2010] (NCBI Entrez Gene Database, 5648)
Link: https://ncbi.nlm.nih.gov/gene/5648
